CPC016 MCF7 24H-cyclosporine-10.0
Homo sapiens, Enrichr library LINCS L1000 Chem Pert

Set type: genes differentially expressed after treatment with a drug or compound
Resource: https://clue.io/

Up-regulated or higher (62):
- L1CAM (L1 cell adhesion molecule)
- ERLIN1 (ER lipid raft associated 1)
- INVS (inversin)
- CD44 (CD44 molecule (IN blood group))
- ITSN2 (intersectin 2)
- CBLL1 (Cbl proto-oncogene like 1)
- ADCY2 (adenylate cyclase 2)
- CDHR1 (cadherin related family member 1)
- AP3S2 (adaptor related protein complex 3 subunit sigma 2)
- PPIA (peptidylprolyl isomerase A)
- CEP76 (centrosomal protein 76)
- USP14 (ubiquitin specific peptidase 14)
- ALDOB (aldolase, fructose-bisphosphate B)
- ASRGL1 (asparaginase and isoaspartyl peptidase 1)
- EI24 (EI24 autophagy associated transmembrane protein)
- ADH5 (alcohol dehydrogenase 5 (class III), chi polypeptide)
- FGA (fibrinogen alpha chain)
- TBC1D1 (TBC1 domain family member 1)
- SNCA (synuclein alpha)
- AKR1C1 (aldo-keto reductase family 1 member C1)
- ANK1 (ankyrin 1)
- CYP2J2 (cytochrome P450 family 2 subfamily J member 2)
- PLCE1 (phospholipase C epsilon 1)
- CPD (carboxypeptidase D)
- C5 (complement C5)
- ADD3 (adducin 3)
- DCAF10 (DDB1 and CUL4 associated factor 10)
- ZWINT (ZW10 interacting kinetochore protein)
- KIF15 (kinesin family member 15)
- FBXW10B (F-box and WD repeat domain containing 10B)
- RNF34 (ring finger protein 34)
- EPN2 (epsin 2)
- HSD17B11 (hydroxysteroid 17-beta dehydrogenase 11)
- CD40 (CD40 molecule)
- ZWILCH (zwilch kinetochore protein)
- CLCNKB (chloride voltage-gated channel Kb)
- GAPDH (glyceraldehyde-3-phosphate dehydrogenase)
- CYP2E1 (cytochrome P450 family 2 subfamily E member 1)
- GRID2 (glutamate ionotropic receptor delta type subunit 2)
- B9D2 (B9 domain containing 2)
- PNP (purine nucleoside phosphorylase)
- DLGAP4 (DLG associated protein 4)
- MEAK7 (MTOR associated protein MEAK7)
- DNMT3L (DNA methyltransferase 3 like)
- AKR1C2 (aldo-keto reductase family 1 member C2)
- CRIM1 (cysteine rich transmembrane BMP regulator 1)
- UBQLN2 (ubiquilin 2)
- MAIP1 (matrix AAA peptidase interacting protein 1)
- ITGA8 (integrin subunit alpha 8)
- ALMS1 (ALMS1 centrosome and basal body associated protein)
- IKBKB (inhibitor of nuclear factor kappa B kinase subunit beta)
- ACTL7A (actin like 7A)
- TRIM13 (tripartite motif containing 13)
- SEMA3B (semaphorin 3B)
- RECK (reversion inducing cysteine rich protein with kazal motifs)
- C2CD5 (C2 calcium dependent domain containing 5)
- CCL25 (C-C motif chemokine ligand 25)
- ITGB5 (integrin subunit beta 5)
- CCDC144A (coiled-coil domain containing 144A)
- ZNF821 (zinc finger protein 821)
- PRKAG2 (protein kinase AMP-activated non-catalytic subunit gamma 2)
- PTK2B (protein tyrosine kinase 2 beta)

Down-regulated or lower (61):
ACTB, ALAD, AMD1, AMH, ANXA3, APAF1, ARHGDIB, ARL1, ARL15, ATG9A, BACH1, BCL2, CASKIN2, CD164, CD86, CDC16, CDKL5, CES3, CLDN5, CNOT4, CNTLN, CREB3L1, CUL4A, CUL4B, CYP2C9,
DBN1, DCAKD, DEGS1, DUSP3, EED, EIF4EBP1, ELMO1, ERBB3, FERMT2, FGF18, FLJ11292, FOLH1, FXYD3, GFI1B, GMIP, GNAS, GPX7, GRK3, GUCY1A2, H2BC5, JMJD6, LSR, MYL9, NR4A2, PEX11A,
PSME2, PTMA, PTPRC, RALA, SACK1E, STAT5B, TEDC2, TFDP1, TIMM17B, TOR1A, ZC2HC1C
